BRD-K59960811
Homo sapiens, Harmonizome dataset LINCS L1000 CMAP Chemical Perturbation Consensus Signatures

Set type: small molecule perturbation
Association: gene-small molecule associations by differential expression of gene following small molecule perturbation
Measurement: gene expression by L1000 assay

Increased expression (340):
RPL38, RPA4, RPS25, NDUFA10, OLA1, EI24, SCCPDH, ETFA, CTAGE1, KCNV1, ULK4, EEF1A1, BDH1, RPL22, NPVF, IFNA4, BCL11A, NMBR, RAB40B, DLGAP2, LGALS13, SF3B1, RBMY2FP, GNB1, CPQ,
IFNA10, EDEM2, RPS11, RPL27, CACNB2, PTMA, P2RY2, KRTAP9-9, ERLIN2, SERPINB1, RRM1, HLA-F-AS1, SERBP1, TLR8, SLC39A2, CCL7, ITM2B, PDE1C, LRRC31, EIF4H, ANKRD34C, IMPA2, C1orf115, DLG2, CDHR1,
KISS1, TBCA, STK25, FOXN2, DYSF, LAG3, ZNF835, DIAPH2, SLC2A4RG, IRAK3, MYH8, CARS2, PLEK2, RPSA, WDR45B, IGLL1, BTBD8, ZNF250, KIAA1549L, ACTB, CD33, AP1M2, APLP2, BST1, RPS3A,
CEACAM6, H2AX, DENND2D, TOR4A, FCN1, TPM1, STX1A, CYP7A1, TSPAN32, UGT2B28, RPS17, PCSK2, LDB2, GNG13, UQCRB, TUBB6, KDM5B, NME1, PADI4, AK5, ARPC1A, BAIAP2L2, MYBPH, RND3, CACNG3,
COX8A, RPS16, BAAT, ADAMTSL3, PRPF19, DDX50, COX6C, TNNI3K, CST7, FCHO1, PUS1, RPS8, EIF3H, GPR88, GAS6, MYH3, ZNF154, TRH, ESD, DYNC1I2, AAMP, PAX4, GABRA1, ZNF135, HTATIP2,
PCDHA6, PGAP4, C2CD2L, ZNF702P, RNASE2, UXT, ZNF787, DDAH1, MC2R, ADRA1D, CCND1, CADM3, HNRNPA3, SLC17A4, CDH13, ZPR1, SEPTIN9, PGM1, ZSCAN31, FGR, AZF1, SNAP91, AFG3L2, HBD, BMP7,
MC5R, ABCB6, ZNF507, TLK2, CFAP68, FPR2, CYP4F3, ITGB1BP2, CYP3A43, CCL23, CLEC4E, NCKAP1, DPAGT1, MTHFD1, MPO, KLF2, GFRA4, DAPK2, SEPTIN2, TAS2R16, HTR2A, NSUN7, TSHR, POLR1F, MOGAT2,
LAX1, CNKSR2, RAB2A, ZDHHC3, CD200, KRT32, PMAIP1, MYL12A, AKR1C4, SNRPF, NTS, HOXB2, AOAH, PLPBP, GHRHR, SLC26A4, SYNGR3, GYPC, RPL35, LAMP5, KLK10, NUDT3, PARP8, EIF3F, ARG1,
IFNA7, LGALS4, BANK1, AAK1, APTX, RPLP0, DCPS, TRIM48, DIRAS2, SDHD, MGST2, SCGB1D1, PDS5A, SPATS2L, BSN, TMLHE, CAVIN2, RALA, FANCL, FGF22, CYBB, KLK8, RPL8, FN3KRP, EIF3E,
MPST, GLS2, MRAP, LINC00588, ZNF81, MYL4, NHLH2, TPX2, PRSS8, TBR1, AKR1B10, TTC4, KAT5, RTN3, CDK10, OR6A2, GBP1, GABBR2, CHODL, OPHN1, THOC7, MEFV, KBTBD11, ATRNL1, IFNA5,
NEBL, TAAR2, RPS21, RPL12, RPS15A, POU5F1B, CD93, BMX, RPL24, ANP32E, RPL37, GH2, PLSCR4, S100A6, CCNB1IP1, COG4, CFL1, RIPPLY3, GTPBP4, GRHL2, RTCA, TOP2A, MTMR7, RPS3, OR52A1,
POU1F1, RIC3, IDO1, EXPH5, ESRRA, FLI1, LRRTM4, RPL26, CLEC1A, QTRT1, HAO2, P4HB, GNAS, HRAS, LASP1, ALDH3A2, RNPEP, EFCAB14, ZNF204P, CLEC4M, RNF208, RPL5, BPI, CERS6, MNDA,
MORC1, CEACAM5, CSF2RB, TRMT1, SPART, CCRL2, ATG10, HES2, EIF4B, TRAPPC6A, HDAC6, NLRP3, NOX3, SSB, SPTLC1, RPS20, GNG5, FCGR1A, DISC1, SLC4A1, IL18, PFN1, CHRM5, ARAP1, STYXL1,
BMP5, COL4A1, PADI1, ZNF146, GABPB1, COL21A1, HMGB1, COPS7B, IFNA21, STOML2, NID1, DNAJC13, CXCR6, SUPT16H, UCKL1

Decreased expression (290):
MON1B HOXD9 PIK3R3 RAB21 KLHL1 MCCC2 PSME4 SLC7A6 POLG2 IFT22 FBXO22 CTRB2 HOXA1 OR51E2 CELA2A PPIA IBSP ROPN1B WIF1 COASY RWDD2A NUP214 CLPS DDX52 GRIK4
CELA2B DNAH3 LANCL2 EPS8L1 ELF5 TRIM38 GOLM1 LPCAT3 PNLIP CCDC33 CCL22 IFT140 BBS4 HOXC4 FER BMP8A ASTN2 SHOX GCAT HDAC3 INS SREBF1 FOXC1 CCL17 LAGE3
TULP1 EFHC1 SCD CUZD1 WBP11 DEDD DST PIGT HADHA PDCD4 ELN PINK1 TMEM208 SLC35G2 DHRS2 CCDC181 BCL9 RPS18 CCNT1 TIGAR COPZ2 HOXC6 DVL3 ADI1 CROT
NANS CBR3 GAS1 HOXD10 CTRC IRF4 PIK3C2B DYNC2H1 MCUR1 PCDHA5 RFWD3 SDHAF3 CTRL MAP3K3 NAT1 PLAG1 BRCA1 TSNAXIP1 AQP7 SERINC5 SERPINB13 METAP1 RNFT2 EPHB4 PDIA2
CPA1 RPS10 CEP55 FAM174B PIERCE1 STAG3 ALDH18A1 MMP2 OGFOD2 RBPJL SLC6A2 LEF1 IFI35 ZNF8 VGLL1 RYR3 CELA3B DSG2 NR2F1 MRFAP1L1 DPEP3 CLUHP3 EOLA1 NAA10 HOXD11
GUCY1A2 DRC9 PARD6B PNLIPRP2 EOLA2 TMEM50B CAMKMT ACACA BATF3 EFCAB6 ZNF562 PNLIPRP1 POU3F4 SLC35E1 CRYBB2 POLR1C PRDM11 KIF5C RPL32 HTR2B ZBTB39 AGGF1 SEMA6C FKBP14 MKRN3
NPAS2 SPHK2 MRTFB CASP6 ODF1 PHKG2 NKX2-5 HOXD1 SPAG11B TGFB3 ANPEP ACSL3 PEX12 PDSS2 CFAP45 BRINP3 TOMM34 UNC119B IL21R BCAP31 IFI44 PDE9A ZC2HC1C MREG S100A4
MATN4 TBC1D15 CCT6B MEPE PCMT1 LY6G5C TUT7 FBLN5 SNX11 NDUFB2-AS1 FCF1 COQ8A KIF14 WRN NUP93 SOBP RPS23 CCDC186 URB1 OSMR DHX58 DECR1 ADAMTS2 CCZ1B OR3A1
TSPAN1 FNDC8 RPS6KA3 DNAJB12 SPACA1 ABHD4 DNAI2 ETV5 TSPYL4 AKIRIN1 LRBA HSPBAP1 PFKFB4 TRAIP HLA-DMA SMIM2 MIOS QPCTL ZFHX3 IAPP SORBS1 CTSZ STAT3 CA8 MECP2
ATF7IP2 DONSON SLC18A3 PRRX1 SYCP1 PIWIL2 PPP2R2D PIK3C2A ZDHHC14 PDK3 IL1R1 NUDT6 ERC1 HS2ST1 GDPD3 NSUN6 NPHS1 PRELP DNAJC15 OLFML2B GPRC5C AHI1 C22orf31 RPL3L ETAA1
ETF1 FBLN1 SLC35E3 DHX40 ARHGEF3 HOXC10 BATF FBXL14 LRCH3 MYH6 H1-2 POLR2J4 RASSF8 IQCE CFAP69 PSMC3IP PSPH DLX6 TRNAU1AP KIF3A OSBPL9 WDCP PSME3IP1 MAU2 PRRX2
ZNF587 TUBB2B OSBPL2 HOXD3 NUDT1 GARRE1 MSMB BCAS1 MAST4 RFX5 SH2D1A FKBP4 CPSF6 NDUFAF3 ZNF652
